Organism: Homo sapiens
Source: Enrichr library LINCS L1000 Chem Pert
Set type: genes differentially expressed after treatment with a drug or compound
Resource: https://clue.io/

Up-regulated or higher (19):
- ADH5 (alcohol dehydrogenase 5 (class III), chi polypeptide)
- ANXA4 (annexin A4)
- ARHGAP19 (Rho GTPase activating protein 19)
- BIRC2 (baculoviral IAP repeat containing 2)
- C11orf71 (chromosome 11 open reading frame 71)
- CACNA1G (calcium voltage-gated channel subunit alpha1 G)
- CDC42EP1 (CDC42 effector protein 1)
- CEP76 (centrosomal protein 76)
- CRELD2 (CRELD disulfide isomerase 2)
- DGCR6L (DiGeorge syndrome critical region gene 6 like)
- FAIM (Fas apoptotic inhibitory molecule)
- GRN (granulin precursor)
- GTF2H3 (general transcription factor IIH subunit 3)
- IL27RA (interleukin 27 receptor subunit alpha)
- JPT2 (Jupiter microtubule associated homolog 2)
- NKAPD1 (NKAP domain containing 1)
- NOSIP (nitric oxide synthase interacting protein)
- RAP1GAP (RAP1 GTPase activating protein)
- UBQLN2 (ubiquilin 2)

Down-regulated or lower (10):
- HSPH1 (heat shock protein family H (Hsp110) member 1)
- MELK (maternal embryonic leucine zipper kinase)
- PTPN1 (protein tyrosine phosphatase non-receptor type 1)
- RPN1 (ribophorin I)
- TMEM97 (transmembrane protein 97)
- NGRN (neugrin, neurite outgrowth associated)
- HROB (homologous recombination factor with OB-fold)
- NPRL2 (NPR2 like, GATOR1 complex subunit)
- APPBP2 (amyloid beta precursor protein binding protein 2)
- EHD1 (EH domain containing 1)

Gene list: CPC006 A375 6H-tw 37-10.0
